BRD-K87737963_CYT387_BT20_3_h_0.04_um
Homo sapiens, Harmonizome dataset LINCS L1000 CMAP Signatures of Differentially Expressed Genes for Small Molecules

Set type: small molecule perturbation
Association: gene-small molecule associations by differential expression of gene following small molecule perturbation
Measurement: gene expression by L1000 assay

Increased expression (9):
MFAP5, AKR1C3, ESR1, 1060P11.3, ACKR3, AKR1C2, SEMA3C, AKR1C1, APOD

Decreased expression (26):
- CSRP2 (cysteine and glycine rich protein 2)
- GZMH (granzyme H)
- TLR4 (toll like receptor 4)
- HSPA2 (heat shock protein family A (Hsp70) member 2)
- IL7R (interleukin 7 receptor)
- PAPSS2 (3'-phosphoadenosine 5'-phosphosulfate synthase 2)
- GOLT1B (golgi transport 1B)
- INSIG1 (insulin induced gene 1)
- S100A9 (S100 calcium binding protein A9)
- PPBP (pro-platelet basic protein)
- BGN (biglycan)
- SGK1 (serum/glucocorticoid regulated kinase 1)
- CHI3L1 (chitinase 3 like 1)
- LCK (LCK proto-oncogene, Src family tyrosine kinase)
- ZHX2 (zinc fingers and homeoboxes 2)
- PTX3 (pentraxin 3)
- CYB5A (cytochrome b5 type A)
- FST (follistatin)
- TFPI2 (tissue factor pathway inhibitor 2)
- PTPRC (protein tyrosine phosphatase receptor type C)
- GNLY (granulysin)
- VCAM1 (vascular cell adhesion molecule 1)
- SERPINB9 (serpin family B member 9)
- NT5DC2 (5'-nucleotidase domain containing 2)
- CDKN2A (cyclin dependent kinase inhibitor 2A)
- P4HA1 (prolyl 4-hydroxylase subunit alpha 1)
